# CPC005 PC3 6H-pac 1-10.0

Organism: Homo sapiens
Source: Enrichr library LINCS L1000 Chem Pert
Set type: genes differentially expressed after treatment with a drug or compound
Resource: https://clue.io/

Up-regulated or higher (44):
AASS, ADAMTS8, ADCK2, ADH5, AKR1C3, ANO10, APC, APC2, AURKA, BIRC2, BMP1, BRAP, C19orf53, CASP1, CDC40, CDC42EP1, CEP76, CEP85, CLEC16A, CNOT4, COLGALT2, CRTC3, CRY2, DCAF11, DKC1,
EPHX2, FAM135A, FBXL6, FLJ42627, FSCN1, GADD45B, GRN, GTF2H3, ITGBL1, JPT2, MVB12B, NFIL3, NKAPD1, NOSIP, PLS1, RFX5, SEC63, TIMCC, TLCD3A

Down-regulated or lower (30):
PGAM1, CEP68, WASF3, AKAP13, EN1, NPM3, MIA2, ENSA, ABR, TANC2, ZNHIT2, ZNHIT6, AVEN, ZNF783, TALDO1, ARHGEF17, ZNHIT3, ARMH3, HNRNPH3, PDE4DIP, TFDP1, COX7A2, ARHGAP25, TBC1D1, CLU,
NPM1, UCP3, ZNF787, ALPG, ZNF79
